# Alagebrium

Organism: Homo sapiens
Source: Enrichr library LINCS L1000 Chem Pert Consensus Sigs
Set type: genes differentially expressed after treatment with a drug or compound
Resource: https://maayanlab.cloud/sigcom-lincs/#/Download

Up-regulated or higher (247):
A2M, ABCA8, ABCG2, ACTA2, ADD3, ADGRG2, AGR2, AK4, AKAP12, ALCAM, ALDH6A1, ALOX5AP, AMDHD2, ANGPT1, ANXA1, AQP1, ARHGAP15, ARHGEF12, ARHGEF6, ARL6IP5, ASCL1, ATP7A, AUTS2, AZU1, BARD1,
BBX, BCR, BHLHE41, BIN1, CAB39, CAMP, CASP10, CASP2, CAVIN2, CCK, CCL4, CCNB2, CD53, CD59, CD69, CD81, CEACAM6, CES1, CHL1, CHRDL1, CIAO3, CLC, CLCN3, CLDN5, CLU,
COBL, COCH, COG7, COL1A2, CPD, CPM, CREB1, CRYAB, CRYBG1, CRYM, CSGALNACT1, CSTB, CTSG, CX3CL1, CXCL1, CXCL2, CXCL3, CXCL8, CYBB, CYFIP1, CYP1A1, DACH1, DEFA4, DHFR, DRC9,
DYNC1I1, EFNB2, EIF5A, ENC1, FABP7, FAIM, FAM107A, FAM171A1, FAM3C, FAXDC2, FGF13, FGGY, FLI1, FMO2, FOXC1, GBE1, GGH, GLDC, GLIPR1, GNG7, GPER1, GPM6B, GTPBP8, GZMB, HLA-DRB1,
HNRNPL, HOPX, IARS2, ID4, IGFBP5, IGLL1, IKZF1, IQGAP2, KCNQ1, KDM3A, KIF14, KIF5C, KLF2, KLF6, KRAS, KYNU, LAPTM5, LCN2, LGMN, LMO3, LMO4, LRRN3, LSM5, LSM7, LTF,
LY75, LYN, LYRM4, MAGT1, MCTP1, MEF2C, MEPCE, METRN, METTL9, MGP, MGST3, MIF, MLPH, MME, MMP12, MRPL23, MSMB, MSRA, MXI1, MXRA7, MYH11, MYLK, MYO5C, NAMPT, NDNF,
NEBL, NMB, NME4, NPC2, NR1D2, NR2F1, NRN1, NUDT4, NUDT9, OLFM4, OPN3, PCDH9, PCSK1N, PCYOX1, PDE4B, PDP1, PDZK1IP1, PEBP1, PF4, PI3, PIK3R1, PIP4K2A, PLN, PLP1, PMP2,
PPP3CA, PRKCB, PTN, PTPRN2, QRSL1, RAB27A, RALBP1, RANBP1, RARRES1, RBL2, RBM3, RCAN1, RCN1, RGS1, RHOC, RNASE2, RNASE3, RNASE6, RNH1, RPL26L1, RPL36, RPS5, S100A9, S100B, S100P,
SATB2, SCGB1A1, SCRG1, SELE, SELENOP, SELL, SFTPC, SIRT3, SKAP2, SLC15A2, SLC26A2, SLC4A4, SMC1A, SNAP25, SORBS1, SORBS2, SORD, SPARC, SPARCL1, SPP1, SPTBN1, STEAP1, STIMATE, STUB1, SUV39H1,
TAGLN, TARP, TCN1, TENT5A, TGFBR2, TIMP4, TMC5, TMEM100, TMEM106B, TNC, TNFSF10, TSPAN13, TSPAN31, TSPAN8, TUBB2A, TXNIP, UCHL1, VIM, YWHAB, ZBTB16, ZBTB38, ZKSCAN1

Down-regulated or lower (249):
ITPRID2, LPAR1, PLXNC1, MMP10, CADM1, COL4A5, ECM1, EXT1, PLEKHM1, KRT8, ADIPOR2, ARHGEF1, HOXC10, GNAI1, ZNF232, MTCL1, PXDN, CD40, MAGEA4, KRT18, CHN2, MN1, SLC3A1, THBS2, ST6GALNAC5,
HOXD1, PROM1, FAP, PELI1, CXCL9, TOGARAM1, MEIS1, RBCK1, ATP2A3, CNPY3, CALR, TIMP1, SLCO3A1, NIT1, IPO13, FZD10, TES, HAT1, LRP12, PLAT, SPRY4, RBFOX2, AXL, ISG15, RARRES2,
SLC38A1, CRP, PLCXD1, INHBB, RPS4Y1, PDZD2, NXN, TYMP, CEMIP, EPS8, SULT1C2, E2F2, S100A14, LY6E, INPP5A, DNAJA3, OSBPL10, ADCY1, DRAM1, ZNF83, PSMB8, FJX1, NPTX2, FKBP4, CHGB,
L1CAM, BMP4, PRSS12, C1QA, PPP1R3C, TMEM176B, MX1, ZNF217, P3H2, PLXNB2, SGK1, EEF1A2, CRABP2, CDR2L, MTRR, IL11, CST1, BTBD3, MFAP4, GCH1, MOSPD1, TNFRSF11B, IGFBP4, LGALS3BP, KRT23,
LAMB1, MAB21L1, SPINK1, RGS13, PRRG1, TNFRSF10B, COL4A6, DLK1, KRT7, CXCL10, CARMIL1, PLEKHA5, MFAP2, TMEM176A, C2CD5, PROCR, TSPAN4, CCL11, MEST, GJA1, RRBP1, GDF15, INHBA, RFTN1, MMP11,
CPVL, ARMCX1, CDH13, GABRE, ACSL4, RNPS1, PTK7, TAP1, TNNT1, PTHLH, MYL2, TSC22D1, FGL2, APOE, ACADVL, SEMA3C, ISL1, RYR1, CA12, SERPINE2, HMOX1, MYO1D, NEUROD1, TFPI2, PHTF2,
FUT1, CHAC1, CXCL14, IFI44, DKK1, C2, CILP, RABGGTB, DGKA, SOCS1, SLCO4A1, FST, DOCK9, SERPING1, NUP85, GAS6, FXYD2, GSTM3, TMPRSS3, MYOF, SUPT16H, TNFRSF21, NBEA, RAP1GAP2, MYBPC1,
PLIN2, ATP2A2, ARNT2, POLG2, ELF4, FBN2, TLR4, KRT19, MMP2, PTPN13, BICC1, TFRC, GREM1, PTPN3, GCG, PDGFRA, LYZ, TENT4A, HSPA2, HSD17B2, RTN2, ADGRE5, PDE10A, IFIT1, C3,
ADAMDEC1, CCL19, PRAME, FADS1, CD1E, PRPS2, SLC39A14, SLC20A1, STAP2, OXA1L, BCL2L2, WASF1, CCL8, PAPSS2, LAMA5, TFAP2C, SFRP1, SNAI2, PRKCI, TUFT1, FBLN2, BCAM, RBM26, FNBP1L, DOCK4,
THBS1, METTL17, HOXC6, NVL, CLGN, WT1, TRIB3, FBLN1, AMIGO2, DNAJC12, CITED2, CBS, SAMD4A, LEPROTL1, ASS1, SQLE, COL16A1, P3H1, PIEZO2, SOWAHC, ABCC4, BST2, LAP3, SHC1
